Analysis Co-Treatment Gsk126 Pomalidomide GSE147320 3
Homo sapiens, Enrichr library RNAseq Automatic GEO Signatures Human

Study: GSE147320
Set type: genes differentially expressed between conditions of a GEO RNA-seq study

Up-regulated or higher (250):
ABCA1 ABI2 ABRACL AC013461.1 ACHE ADAM19 AHRR AICDA AIF1 ALDH2 AMPD3 ANK3 ANXA4 ANXA6 ARHGAP10 ARHGAP5 ARHGEF3 ASB13 B3GNT5 B3GNT7 BACH2 BCL2A1 BCL9L BIRC3 BMF
BST2 CAMSAP2 CARMIL3 CCL4L2 CD1C CD27 CD33 CD40 CD59 CD83 CDKN1A CFLAR CGN CHD2 CIC CLIP2 CLSTN1 CMPK2 CNN2 CORO1B CORO1C CORO2B CRTAP CSF2RB CSRNP1
CTDSP2 CTNNA1 CTNND1 CXCL10 CXCR5 CYB561A3 CYBB CYRIA CYTH4 DAPK2 DEPTOR DIP2C DNAJC22 DRC10 DTX3L DUSP22 DYNC2H1 E2F7 EBI3 EDEM1 EHD1 EIF2AK3 ERO1B EVI2A EVI2B
FADS1 FBLN5 FCGR2B FERMT3 FHIP2B FHOD3 FSCN1 FSD2 FZD1 GADD45B GLI3 GMFG GNA11 GNB4 GNG2 GORASP1 GPC4 GPX1 GSTO1 H1-0 HDAC5 HERC1 HGSNAT HIVEP2 HLA-B
HLA-DMB HPSE HSPA1A HSPB1 HVCN1 ICAM1 ID2 ID3 IER2 IFI6 IFIT1 IFIT2 IFIT3 IGF2R IKZF1 IKZF2 IKZF3 INKA1 IPCEF1 IQGAP3 IRF4 IRF7 IRF9 ISG15 ITGB1
ITGB7 ITGB8 ITPR1 JADE2 KANK2 KLHL14 KMT2D LAMP3 LAPTM5 LAT2 LDLRAP1 LGALS1 LGALS9 LGR6 LRCH1 LSP1 LSR LUZP1 LY75 MAN2C1 MAPK10 MELTF MILR1 MT2A MX1
MYBPC2 MYH9 MYO1G MYOM2 NAB1 NF1 NLRP3 NQO1 NREP NRGN OAS2 OAS3 OSBPL10 PARP14 PARP9 PBXIP1 PCDHGC3 PDCD4 PIK3CD PKIG PLEKHA4 PLSCR1 PLXNA1 POLD4 PPFIBP1
PPP1R15A PSAP PSD3 PTGER4 PTMS QPCT QPRT QSOX1 RAB13 RAI1 RALB RAP1GAP2 RAPGEF2 RBFOX2 RCSD1 RGS16 RHOH RIGI RIMKLB RNF144B RNF19B RNPEP RSAD2 RUBCNL S100A11
SARAF SAV1 SELENON SESN3 SETD1B SHOX2 SIAE SIRPA SLC23A2 SLC2A6 SLC35D1 SLC44A1 SPMIP7 SPN SPR SRC ST8SIA5 STAT1 STAT2 STAT3 STAT5A STK3 SYT17 TBC1D9 TESC
TIPE2 TLE4 TNFAIP2 TNFRSF10D TNFRSF14 TP53INP1 TRAF1 TREML2 TRIB1 TSC22D1 TSPAN14 TTYH3 TUFT1 USP40 UTRN VPREB1 WASF1 WDFY4 XAF1 ZBTB10 ZFP36L1 ZNF395 ZNF609 ZNF692 ZNF710

Down-regulated or lower (250):
ABHD3, ABHD6, ACSL4, ADGRG5, ADSS2, AK6, ALKBH2, ANKRD27, ASPH, ATF5, ATP1A3, B2M, BCCIP, BLNK, BPNT1, C1D, C1QBP, C21orf91, C9orf78, CACYBP, CCDC102A, CCNA2, CCNC, CCNE1, CD53,
CD81, CELSR2, CENPM, CENPV, CERK, CFAP97, CHAC2, CHEK1, CHORDC1, CNOT7, COCH, COMMD8, COPS2, CORO7, CTSS, CUL4A, CYCS, DCAF17, DCPS, DCUN1D1, DCUN1D5, DDX18, DENND1B, DLAT, DMWD,
DNAAF2, DNAJC10, DOK3, DPM1, EEF1E1, EGLN1, EIF1AX, EIF1AY, EIF2S1, EIF4A3, EIF4E, ELL3, EML6, ENO2, EPS15L1, ERGIC1, ESPNL, ETNK1, ETS1, FAR1, FASTKD2, FCRL1, FDXACB1, G2E3, GABPA,
GAS7, GATM, GCNT1, GCSH, GET1, GFM1, GFM2, GLRX3, GLS, GREB1, GTF2H3, GTPBP4, HDHD5, HLTF, HMCES, HMGCS1, HMGN1, HSPA4, HSPA9, HSPE1, IARS2, IDI1, IMPA1, INTS13, IPMK,
IPO11, IRF2BP2, ITGB2, KLHL27, KPNA3, KRR1, L2HGDH, LPP, LRPPRC, LRRC40, LTB, LTV1, LYL1, LYPLA1, MAD2L1, MAP3K7CL, MAP9, MAPK6, MAPKAPK3, MCMBP, MCOLN2, MCUB, ME2, MIA2, MIER1,
MRPL3, MRPL42, MRPL50, MRPS17, MRPS31, MRPS35, MSH2, MSMO1, MTMR12, MZT1, NAA20, NAE1, NAMPT, NAPSB, NASP, NDUFAF4, NDUFAF7, NFS1, NIPSNAP1, NPM3, NUP160, OAZ2, OMA1, OSBPL11, PAK1IP1,
PBK, PCID2, PDIA4, PDK3, PDZRN3, PEX2, PFDN4, PGM1, PHF5A, PHKA1, PIP4K2A, PLA2G12A, PLEKHA2, PNO1, PNPT1, PODXL, POLR3G, POU2F2, PPAT, PPIP5K2, PPP2R3C, PRELID3B, PRKCD, PSAT1, PTPN6,
PTPRCAP, PVRIG, PYROXD1, RAB30, RAC2, RALA, RASA3, RASGRP3, RBBP8, RBM18, RFC3, RFK, RLIG1, RNF138, RPF2, RRP15, RSL24D1, RUVBL1, SACM1L, SASH3, SAXO6, SBDS, SDHAF3, SEMA4A, SHLD2,
SIAH2, SLBP, SLC1A1, SLC25A10, SLC25A32, SLC25A46, SMARCAD1, SMIM14, SMN1, SPCS1, SPIN4, SPOPL, SPTSSA, SRPK1, SSBP4, SSX2IP, STAU2, STK38L, SUPV3L1, SYPL1, TATDN1, TCEA1, TDRD1, TERT, TFAM,
TGDS, TMEM87B, TMX3, TNFRSF10A, TRMT10C, TRUB1, TSEN15, TSNAX, TWF1, TXLNG, UBE2J1, UBE2V2, UCHL5, USP16, USP7, UTP15, VASN, VAT1, WDR3, WDR36, WDR43, WDR75, WDR89, ZDHHC21, ZFTA
